Organism: Homo sapiens
Source: Enrichr library LINCS L1000 Chem Pert
Set type: genes differentially expressed after treatment with a drug or compound
Resource: https://clue.io/

Up-regulated or higher (41):
AGPAT1 ALDH1B1 ARID4B ARIH1 BMP7 BTF3P11 CA14 CALCRL CCDC86 CDK10 CSK CYP51A1 DTNA DUSP6 ECEL1 EMG1 GPATCH8 HTR2C HTR3A IFT81 IL22RA1 LDLRAP1 MAP2K2 MEIS3P1 MPZL1
MT1G MTMR7 NBR1 NCR3 NPHP4 NPHS2 NPRL3 POLR2I PPIA PRAF2 PRPF4 SOS2 TCF12 TM4SF1 UBR7 XPNPEP2

Down-regulated or lower (12):
- ABHD2 (abhydrolase domain containing 2, acylglycerol lipase)
- ASS1 (argininosuccinate synthase 1)
- ATP2A3 (ATPase sarcoplasmic/endoplasmic reticulum Ca2+ transporting 3)
- BBX (BBX high mobility group box domain containing)
- CCL18 (C-C motif chemokine ligand 18)
- CD3E (CD3 epsilon subunit of T-cell receptor complex)
- CIB2 (calcium and integrin binding family member 2)
- CREB1 (cAMP responsive element binding protein 1)
- DKK3 (dickkopf Wnt signaling pathway inhibitor 3)
- FAM120A (family with sequence similarity 120 member A)
- MYDGF (myeloid derived growth factor)
- ZNF862 (zinc finger protein 862)

Gene list: CPC020 A375 6H-BRD-K81514393-10.0
